# GSE154939 1

Organism: Mus musculus
Source: Enrichr library RNAseq Automatic GEO Signatures Mouse
Set type: genes differentially expressed between conditions of a GEO RNA-seq study

Up-regulated or higher (250):
9830107B12RIK, A530064D06RIK, AB124611, Ace, Acod1, Adam8, Adgre1, Adss1, Akr1c14, Alox5ap, Alpl, Anxa8, Apoc2, Aprt, Arg1, Arhgdib, Arl11, Arpc1b, Asnsd1, Asprv1, Basp1, Bst1, C1qa, C1qc, C5ar1,
Ccl24, Ccl9, Ccr1, Cd14, Cd177, Cd300a, Cd300lb, Cd300ld, Cd300lf, Cd33, Cd53, Cd68, Cdh3, Cdhr4, Cfb, Cfp, Chil3, Cks1b, Clca3a1, Clec4a1, Clec4a2, Clec4d, Clec4e, Clec5a, Coro1a,
Cotl1, Coxfa4l3, Cpne2, Csf2rb, Csf2rb2, Cstdc4, Ctps1, Ctsd, Ctsh, Cxcl13, Cxcr2, Cyba, Cyth4, Dck, Dhrs9, Dmkn, Emilin2, Emp3, Eno1, F10, F13a1, Fam111a, Fbxl5, Fcer1g, Fcgr3,
Fcgr4, Fcna, Fgr, Fpr1, Fpr2, Fth1, Fxyd5, G6pdx, Gapdh, Gcnt1, Gdpd2, Gfpt2, Gins2, Gjb4, Gjb5, GM14548, Gpi1, Gpr35, Gpx3, Gria1, Gsr, H2-Q10, H2aj, Hcls1, Hk3,
Hpx, Ifitm1, Ifitm2, Ifitm3, Ifitm6, Igsf6, Ikbke, Il1b, IL1F9, Il1r2, Il1rn, Itga7, Itgam, Itgb2, Klhdc8a, Lamc3, Lcn2, Lcp2, Lgals3, Lgmn, Lilrb4b, Lin28a, Lpcat3, Lpl, Lrrc20,
Lrrc25, Ltb4r1, Ly6a, Ly6c1, Ly6g, Mafb, Mcemp1, Mcm5, Mctp1, Mefv, Mgll, Mmp25, Mmp8, Mmp9, Mrgpra2b, Ms4a4a, Ms4a6c, Ms4a6d, Ms4a8a, Msr1, Msrb1, Mvp, Ncf1, Ncf2, Ncf4,
Nfam1, Ninj1, Nrm, Oas3, P2ry13, Padi4, Pf4, Pgd, Pglyrp1, Phospho1, Pim1, Pirb, Pkm, Pla1a, Pla2g7, Plac8, Plp2, Polr2f, Pram1, Prdx5, Prok2, Prr13, Prtn3, Pstpip1, Ptafr,
Ptpn6, Pygl, Qsox1, Rab32, Rac2, Rasl10b, Retnlg, Rnh1, RP24-560O24.2, Rps2, S100a11, S100a14, S100a4, S100a6, S100a8, S100a9, Saa1, Saa3, Sbno2, Sema6b, Sephs2, Serpina3c, Serpina3k, Serpina3m, Serpina3n,
Serpinb5, Sfrp1, Sfxn5, Siglece, Sirpb1b, Sirpb1c, Slc11a1, Slc16a10, Slc16a3, Gda, Slc39a8, Slc40a1, Slfn1, Slpi, Socs3, Spi1, Ssr4, Steap4, Stfa2, Stfa2l1, Sting1, Taldo1, Tarm1, Tcn2, Tgfbi,
Tgm1, Timp1, Tlr13, Tmem160, Tmem176a, Tmem176b, Tmem273, Tnfaip2, Tnfrsf1b, Tnfsf14, Tnfsf9, Lcp1, Tpd52, Trem1, Trem2, Trem3, Treml6, Trim30b, Tspo, Tyrobp, Ube2m, Vav1, Vcan, Wfdc17, Wfdc21

Down-regulated or lower (250):
1700025G04Rik, 4930486L24Rik, 4930523C07Rik, Abca8a, Abca8b, Abi3bp, Ablim1, Acer2, Actg2, Adamts10, Adamtsl3, Adap2, Adarb1, Ago3, Angpt2, Angptl2, Angptl7, Antxr1, Apcdd1, Aplnr, Areg, Arid4b, Arrdc3, Arsb, Art2b,
Astn2, Atp2b4, Atxn1, AU021092, Bach2, Bcl2, Bst2, Btbd3, C1qtnf2, C2, Cadm1, Calcb, Ccl22, Ccn1, Ccn2, Ccnd1, Cd207, Cd247, Cd28, Cd3e, Cd3g, Cd4, Cd74, Cd83, Cdh13,
Cdh16, Cdk7, Celsr2, Cep120, Ces2b, Ces2e, Chrdl1, Chst8, Cldn18, Clec3b, Col12a1, Col14a1, Col4a3, Col4a6, Colec12, Colq, Coq10b, Cpq, Creb5, Cry2, Ctla2a, Ctla2b, Ctxnd1, Cyp1a1, Cyth3,
Dennd2a, Dipk2a, Dnah8, Dock4, Dpp4, Dst, Dusp8, Ecm2, Edc3, Edn3, Efcc1, Enpep, Epb41l2, Epb41l3, Etv1, Fam180a, Fam184a, Fat4, Fbln5, Fcmr, Fcrla, Fgfr4, Fhl1, Fmod, Fndc1,
Foxf1, Fras1, Frmd4a, Frmd4b, Galnt11, Gbp3, Gbp4, Gdf2, Gid4, Gimap4, Gm20716, Gm21092, Gpc3, Gpc6, Gpr141b, Grap2, Gsg1l, Ngb, Gucy1a1, H2-Aa, H2-Ab1, H2-DMa, H2-Eb1, H2-Ob, H2-Q1,
H60c, Hepacam2, Hivep2, Hmcn1, Hoxa7, Htra4, Hunk, Igfbp5, Ighm, Igsf10, Il12b, Il17rd, Ino80, Itga2, Itga8, Itgae, Itih1, Itk, Kcnh1, Klf2, Klf7, Klf9, Klrb1b, Lama3, Lats2,
Ldlrad4, Lef1, Lepr, Lpin1, Lrrc8b, Lrrn2, Lyve1, Mamdc2, Maml3, Mat2a, Matn4, Ms4a4b, Mxra8, Naalad2, Nckap5, Negr1, Nfat5, Nhlrc2, Nid2, Npnt, Npr3, Nptx1, Nr4a2, Nrarp, Nt5dc2,
Nuak1, Nup210, Ogn, Olfml2a, Pam, Pcdhgb4, Pcdhgc3, Pcolce2, Pdcd4, Pde3a, Pde5a, Pde7b, Pde8b, Pdgfa, Pdzd2, Peak1, Pfkfb2, Pla2r1, Plagl1, Plod2, Plxdc2, Ccn3, Pnn, Postn, Ppp1ccb,
Ppp1r14c, Prelp, Prex2, Prkce, Ptprm, Pwwp4c, Qpct, Rapgef5, Rarres2, Rbms3, Rhobtb1, Rnase4, Sap18, Scube2, Sdc2, Sema6a, Septin3, Septin6, Sfrp2, Slamf7, Slc25a33, Slc4a5, Smarca2, Sned1, St6galnac2,
Stox1, Stox2, Swap70, Tcf7, Tet1, Tet3, Thap12, Thbd, Thbs3, Themis, Tmcc3, Tmem100, Tmem204, Tmod1, Tppp3, Tpst1, Tril, Tspan12, Utrn, Vezf1, Wasf3, Wnt10b, Xcr1, Zfpm2, Zhx2

Study: GSE154939
